Organism: Homo sapiens
Source: Harmonizome dataset LINCS L1000 CMAP CRISPR Knockout Consensus Signatures
Set type: gene perturbation
Association: gene-gene associations by differential expression of gene A following perturbation of gene B
Measurement: gene expression by L1000 assay

Increased expression (250):
SLC5A6, LYZ, LTF, SERPINF1, TIMM22, SPARCL1, MGP, IGFBP5, CSTA, RPS4Y1, S100A8, ZBTB18, PROM1, OLFM4, CDC20, PDLIM3, CEP15, RAPSN, IDH2, FASN, PEG3, CYP1B1, PLOD2, METRN, RARRES1,
NCAM1, FABP7, PCP4, ARID4A, RTN1, TYROBP, ZIC1, DCXR, S100A9, PTK2, CPQ, HMGB2, NDRG2, CNN3, CAPN6, PTGS2, FCGBP, FGL2, LOXL1, FADS1, ASPN, A2M, DES, BEX1, TUBA1A,
REG3A, ARMCX1, TNC, ALDH1A1, WDR7, LGALS1, OLFM1, TBC1D9, TMT1A, AKR7A2, TGFBI, MMP9, SERPINB6, FHL1, SCD, TSPAN7, BCHE, OPHN1, SPARC, PLN, FXYD6, PRKAR2B, MYBPC1, PITPNC1, KRT19,
SCD5, COL6A2, SLC4A4, SHOX2, APOC2, TMSB15A, ALDH3A1, HNMT, GPRASP1, TMEM158, IRF8, NME4, AP2S1, ASPH, SELENOP, CHI3L2, ENO2, TFF1, RGS5, SMTN, RNASE6, SDC2, ALDH1A2, GLUL, GABRP,
NUSAP1, SERPINA3, GPD1L, SNAP25, INSM1, AGT, HMGCS1, SRGN, CTNNA2, TMEM231, C1S, RCAN1, LMOD1, ADAMTS5, RTN2, CST3, OGFOD3, SELENOW, KDM5D, LYN, CENPX, ELOVL2, COL3A1, PHKA1, PCSK1,
MS4A6A, COPS7A, SAMD4A, ORM1, MSMB, APOB, CNN1, ISL1, FCER1G, SFN, S100A7, CHGA, PDE4B, PDGFRL, SERPINB9, SGCG, PLAT, EFHD2, DENND2B, B4GALT6, ACSL3, RUFY3, CDC42EP4, SORBS2, CADPS2,
REG1A, SFRP1, MMP12, RAMP1, C1R, PRC1, KLHDC2, SPON2, MSMO1, FLNC, CAPG, CRY1, GNG12, TSPYL5, DLK1, DUT, MCM6, EFR3A, SERPIND1, AMD1, CXCL12, MXRA7, MEN1, ACOX2, SETBP1,
SH2B3, H2AX, MCM5, GREB1, XPO7, CYRIA, REG1B, ACAT2, F3, CENPBD2P, MAB21L2, ZNF274, GBE1, WWOX, PSRC1, GREM1, ACTN2, DIRAS3, SLC24A3, SDC1, SPRY4, BIRC5, TRIM9, KCND3, AZGP1,
CROCCP2, TMEM38B, RIN2, GTPBP8, MARCKSL1, S100B, MMP1, PLA2G2A, TRIB2, TRMT5, CTNNB1, CAMK2B, PGC, RUBCNL, OGN, SYNM, SLC25A1, C1orf115, REEP1, SPA17, ZNF226, CDH1, PAGE4, RNPS1, NRN1,
APOM, ATP6V0E2, PDLIM4, RUVBL1, CTSH, NPM3, FBXO3, KCNK3, JUND, PLTP, CD1C, GSAP, ADGRB3, ATP2B4, RGS4, IPO5, RYR3, PRKDC, EPS8, ITGA7, ASPSCR1, WSB2, PKIG, MXRA8, ZNF331

Decreased expression (248):
SLPI, FOLR1, MAP7, KLK10, SLC39A8, AMIGO2, KRT14, PRSS21, CLIC5, CHAC1, TPD52, GNAI1, GAB2, F2RL1, TSPAN8, IFI27, CD9, HMOX1, CEACAM6, KLK11, MET, WASHC4, GATA6, STAT3, AKR1C3,
HOXB6, KLK7, ADIRF, TNFRSF17, MAGEA3, ANXA3, XIC, PELI1, HSPA1A, EIF5, SLC38A1, BIK, ID1, LAPTM4B, GPRC5A, ID2, KLK6, SLC1A1, RHOBTB3, IFIT3, SCNN1A, TFAP2C, CXCL10, POF1B, KLK5,
CCN3, AUTS2, CARMIL1, JUP, CTSV, RBM47, AQP3, CDA, BMP2, S100A10, RRAGC, FGFR1, IRS2, VNN1, MYO6, SPINK1, RHOF, ATP6V0E1, AMOTL2, DAPK1, DNAJA3, NPTX2, PAWR, MSLN, LAMB3,
CXADR, MT2A, SCEL, GSTP1, C21orf91, HOXD1, MYB, BTG3, BIRC3, KRT17, PIEZO2, HSPA2, KLK8, NFKBIA, SLC12A2, UBAP2, WWC1, IGF2BP3, AFF1, DOCK9, SMAD6, MBOAT7, NNMT, LYPD1, OPTN,
FCN3, LARP1, MAGEA4, HAL, CDKN1A, CRISP3, TUFT1, SLCO4A1, KLF5, YTHDF1, JCHAIN, SDC4, SAMD9, AKR1C2, SLCO3A1, EGR1, OSBPL2, S100A11, NEAT1, SOX4, UGT2B17, ZNF395, DNMBP, RAB9A, IL1R1,
FEZ1, H2BC5, DEFB1, HS2ST1, MT1HL1, ZDHHC11, NLRP2, TNFSF10, IL18, SLC27A2, RAPGEF2, HOXB7, ITGBL1, TM4SF1, CD55, ALDH3B1, FOXO1, ATF3, TSG101, SORL1, ZNF91, ITGA3, HSP90AA1, OASL, PLPP2,
HMGCS2, CD70, NT5C2, ERBB4, DNAJB2, FDX1, ABCG1, IRF4, EDN1, STXBP2, ARHGEF3, ACVR1B, TLR4, CD79B, HK2, SLC31A2, MYOF, FLRT3, CTSA, NAT1, INPP4B, DSTN, GAREM1, PPFIBP2, BICC1,
CLC, POU2AF1, HPGD, PAEP, ELF1, LAMA3, PLEKHM1, NDNF, ARG1, FIP1L1, ABCC1, CPB1, MAGEA1, PSMF1, MYRF, SLC12A8, ITPR3, AIM2, TWIST1, CYTIP, ATP9A, NVL, COL11A1, SQSTM1, DSG1,
DLX2, LGSN, FGA, ERAP2, NPC1, SLC18A1, QPRT, IL33R, PLAAT3, ALDH18A1, CRCT1, SGK1, ADD3, CRK, CNIH4, STK38, POLDIP2, DEPTOR, ADNP, PITX2, BAMBI, RRAGD, SEMA4D, WDR26, DOCK2,
PTPN13, ZBED2, PTK6, MT1H, CLEC2B, TMBIM1, RTP4, SCGB2A2, CXCL11, ELF3, TIMM17B, EFNA1, PIEZO1, SEMA3B, TMEM243, RPP38, TARS1, MYC, ITPRID2, MRPS30, CST1, FAIM, ZKSCAN1

Gene set: CD244
CD244 molecule, natural killer cell receptor 2B4. This gene encodes a cell surface receptor expressed on natural killer (NK) cells (and some T cells) that mediate non-major histocompatibility complex (MHC) restricted killing. The interaction between NK-cell and target cells via this receptor is thought to modulate NK-cell cytolytic activity. Alternatively spliced transcript variants encoding different isoforms have been found for this gene.[provided by RefSeq, Oct 2009] (NCBI Entrez Gene Database, 51744)
Link: https://ncbi.nlm.nih.gov/gene/51744
